ERG KD HUMAN GSE14801 CREEDSID GENE 827 DOWN
Homo sapiens, ChEA3 benchmark signatures

Content: genes that go down after a single transcription factor is knocked out, knocked down or overexpressed (GEO study)

Genes (368):
PTTG1IP, HSPB1, LY96, HLA-A, MAGED1, SCP2, GRN, PON2, OAS1, IFIT1, TMEM98, LTA4H, BTG1, DNAJA1, ARL5A, IFI27, ERP29, IPO11, FABP5, MCAM, SEPTIN10, BNIP3L, H1-0, IFI6, ABLIM1,
MYL6B, RAB6A, SELENOW, MT1H, CYTOR, ENY2, HTRA1, FHL2, IFI44, MTUS1, RCC2, EBPL, STEAP1, NMI, SH3BP5, LMO2, NAP1L1, LAMC1, YPEL5, EIF4H, CRIP2, SH3BGRL, PTMAP5, TM2D2, UBE2E1,
NXN, RHOJ, CDK2AP1, FKBP1A, PRDX5, TM6SF1, TGOLN2, LDB2, MAT2B, SMAD1, LGMN, MT1HL1, PIM3, ARPC1B, GABARAP, RAP1B, TMEM263, GCSHP5, PRR13, APLP2, CDC50A, CUEDC2, ZFAS1, MAGED2, HOMER3,
PSMG2, ECHS1, RHOB, H3P6, DYNC1I2, FRMD6, GTF2IP1, CKS1B, SNX3, LAPTM5, SCHIP1, ISCU, CBX1, PCLAF, PGRMC1, UBE2E3, EIF4A2, DDB2, PRXL2A, PXDN, ROBO4, SNURF, HACD3, DDX60, CYTL1,
GIMAP2, PNRC1, NUAK1, NPTN, SPOCK1, PTGES3, FRG1, UBE2C, FCGRT, GIMAP8, SNRPG, KTN1, GASK1B, PNRC2, TWSG1, MMP10, SEC23A, IGFBP4, TCEAL9, HNRNPK, UBE2R2, ZNF22, ILF2, SSR4, HEBP2,
MARCKS, PRDX1, PHACTR2, SUB1, SEM1, GNG11, IFI16, ALDH1A1, TMCC3, CTSB, NUDT4, SNRPE, BZW2, RALA, IFITM1, LINC01013, SDCBP, HMGN2, VAMP3, BGN, PCNA, GNAI2, PKIG, GABARAPL2, PCAT19,
SSR3, CNN3, BRI3, WSB1, PPT1, FAM43A, CDH5, SUMO2, TST, SOX4, SWAP70, CARD16, UFC1, WLS, RNASE1, PODXL, IPO7, RCN1, PSAP, NTN4, DPYSL2, FAR2, VAT1, TAGLN2, APEX1,
OS9, HLA-B, RELL1, MYH10, GALNT1, HMGB1, EFNA1, CAVIN2, BANF1, HSP90B1, RNF11, ERG, ISG15, PKIA, S100A10, EIF2S2, ADAR, MT2A, HHIP, CLDN5, HNRNPC, NDUFS2, TOMM7, SHISA5, PALM2AKAP2,
NPC2, ASH2L, ITGA6, CCN2, PFDN1, CS, CHMP5, ICAM2, SCRN1, LXN, COL4A1, HEXB, LAPTM4A, GIMAP4, PSME1, OSTC, CD81, NAXE, TRIAP1, ECSCR, ACTB, EXOC6, TIE1, TM4SF1, CNRIP1,
SNRK, TCF4, EIF3E, TRMT5, STAT1, NREP, DHX15, WARS1, CD99, DTX3L, GSTO1, DDX1, GET1, CAV2, NRAS, TP53I3, PRKACB, NSA2, ANP32A, AK3, S100A13, PSMD10, MIMS2, ANP32B, PRKCH,
CALM1, LAP3, HMGB2, GSTP1, LYVE1, SETP4, JUP, IFI44L, SET, CASP7, PECAM1, DLGAP5, ERH, CFAP20, ZDHHC20, TIPE1, VOPP1, NCOA4, TAF7, MRPL22, FSTL1, ABRACL, EDN1, ZBTB8A, PTTG1,
SCARB2, SEC61G, MGST2, HOXB7, UBE2L6, RRM2, ARL6IP1, TSPAN13, ADAM10, BMP4, AKR1B1, MARCKSL1, TNPO1, CDK4, KCTD12, NONO, CLEC14A, NEK7, HAUS1, TFPI, MIR1244-3, PTMA, SNRPC, GLCE, ZNHIT3,
PNP, BEX3, RNF144B, MMP1, COL4A2, MDK, GDI2, ADGRL4, NUCKS1, PRNP, CAVIN1, HEBP1, TYMS, NUCLEOLIN, MFAP2, RAI14, DYSF, FAM124B, TM4SF18, RGS3, HYAL2, LBR, TAX1BP3, CAVIN3, NTAN1,
TSPAN6, MT1X, CCL14, MT1E, CD93, DEGS1, PDIA6, ELK3, PLSCR1, HMGN1, TSPO, EIF2B2, KIT, MRPL15, MRPL32, TMEM65, UHRF2, LAPTM4B, HLA-C, ZWINT, UFD1, BST2, LAMB1, H2AZ1, TRIM22,
ADGRF5, PIR, ATP6AP1, EVA1A, MX1, FABP4, DNAJB4, HLA-G, CDCA7L, HSBP1, FAM107B, HLA-E, RALB, VWF, OSBPL9, ZNF521, SRPX, MANF
